Set: Pimozide_NCI-H596
Species: Homo sapiens
Database: Harmonizome dataset Tahoe Therapeutics Tahoe 100M Perturbation Atlas
Description: Pimozide perturbation in NCI-H596 cell line (Tahoe Therapeutics)
Set type: drug perturbation
Association: gene-drug perturbation associations by differential expression of gene following drug perturbation
Measurement: gene expression by RNA-seq

Increased expression (100):
GAPDH, ERO1A, AKAP12, LMTK2, SMAD3, TMSB10, TPR, GPRC5A, EFNA5, P4HA1, BNIP3L, EGR1, MICU1, PGK1, ACTG1, PABPC1, DST, MT2A, ARHGAP29, FTH1, EGFR, HSPA8, YBX1, SND1, TSC22D2,
RAB1A, FLNB, PCBP2, ERRFI1, ESYT2, VCL, FTL, POTEF, MARCKS, RUNX1, PTPRJ, ANKRD12, IMMP2L, GOLGA4, RAP1B, KMT2E, ITCH, CUX1, IQGAP1, ARID1B, SETD5, ASPH, GBE1, NRIP1, ANKRD17,
PDIA3, TPD52, PKM, LMO7, SQSTM1, RAB3GAP1, SLTM, ZBTB20, GNPDA1, HELZ, FN1, TBC1D22A, GPC6, LDHA, MKLN1, MORF4L2, FAM13A, CD44, CANX, PRRC2C, SLC38A1, SPARC, PHLDA1, HILPDA, SFTPA2,
MAGI2, EEF2, SERPINE2, ENO1, RBPJ, LRBA, RPL37, UBA6, NCOA3, RABGEF1, ZNF292, NIPBL, RTN4, RAB2A, SBF2, UBR5, MEF2A, TPM4, RLF, CXCL8, ANKRD11, ANXA2, DNAJC5, NKTR, ARID4B

Decreased expression (100):
CD55 HSPA5 HSP90AB1 HSP90B1 LAMA4 AGAP1 NKD1 PTMA EXT1 FNDC3A JMJD1C SEC31A HNRNPA2B1 ARID2 PDE10A SMC5 PIBF1 PDE4D HERC4 HMGA2 RPS6 PITPNC1 PDLIM5 PSD3 GOLGB1
MYCBP2 KMT2C TPT1 ITGB1 DSCAM RAB7A HNRNPC RORA CLTC VIM BPTF HUWE1 PTK2 KTN1 JARID2 NFAT5 INHBA EIF1 RPL23 RNF213 P4HB ZSWIM6 ATF6 GFPT1 RSF1
MACF1 NAMPT FNIP1 IGF2 GPHN NF1 ERC2 B2M SLC25A37 MMAB MMP1 MDGA2 PRELID2 NUP58 SIPA1L1 BBX SRP54 TXNRD1 SPAG9 XRN2 RPL11 PUM1 FNDC3B RPS19 LAMB3
NALF1 ATXN1 PARD3 PRKDC TGFBI TAX1BP1 ADAMTS6 EZR HSP90AA1 MCL1 GMDS IGF2BP2 WSB1 TNKS SEPTIN7 FMN1 TRIO ELL2 SERPINE1 ATP11A MYO1E ZFAND3 PHF3 YEATS2 NDRG1
